Organism: Homo sapiens
Source: Enrichr library RNAseq Automatic GEO Signatures Human
Set type: genes differentially expressed between conditions of a GEO RNA-seq study

Up-regulated or higher (249):
AASDH ABCB1 ABCC10 ACAD10 ADARB1 ADAT1 ADI1 AFDN AK3 AL354822.1 ALAD ANKH ANKRD26 ANXA4 ANXA5 AP000769.1 AP3M2 APLP2 ARRDC4 ASAP1 ASPM ATG2B ATM ATP2B1 ATP8A1
ATRX BACE1 BAMBI BBS10 BBS7 BCKDHB BCL2L11 BMP2K BRD8 BTG2 BTK CALCOCO1 CAPRIN2 CBX5 CCDC144NL CDON CEP68 CHCHD7 CIRBP CNNM4 COL19A1 CPOX CREBZF CRYBG3 CTNNAL1
CTSV CZIB DCAF16 DCUN1D3 DENND4A DHFR DHRS2 DHTKD1 DIP2A DLST DMTF1 DPYSL3 DUXAP9 DYNLT1 DZIP1 DZIP3 EFR3B EIF2AK1 EIF4EBP2 ELL2 EML4 EPHX1 EPHX2 EPM2AIP1 ERCC6
EZH1 FAM13B FAXDC2 FECH FGD6 FGFR1 FTL FUCA1 GARRE1 GCLC GLCE GOLGA6L9 H1-0 H1-2 H2AC11 H2AC6 H2BC11 H2BC18 H2BC21 H2BC4 H2BC5 H2BC8 H2BC9 H3-3A H3C10
H3C14 H3C15 H4C15 H4C8 H4C9 HACD2 HDC HDHD2 HEATR5B HECTD4 HEMK2 HERC2 HERC2P2 HERC2P9 HERC5 HEXIM1 HMGN2 HNRNPH1 IBA57 IFT172 INTS7 ITGB3 KIAA2012 KIF5C KLHL24
KMT2C KNL1 KRCC1 LRCH3 LRRC7 LTA4H LYRM9 LYST MED12L MICAL2 MIMS2 MPHOSPH9 MTMR3 MTRNR2L8 MYO9A NAALAD2 NAGK NBEAP1 NBPF1 NCAM2 NCOA3 NEK9 NEU1 NFAT5 NFKBIZ
NIT1 NLRP1 NMT2 NPEPPS NPTXR NUSAP1 NXF1 NXN OAZ2 OGA OSBPL11 PAIP2B PARP16 PAXBP1 PCNT PCYOX1 PDZD11 PIGM PLS1 PNMA1 PPP1R12B PPP1R21 PRKAG1 PRMT2 PTPRS
RALGAPA1 RBM4B REL RGS2 RNPC3 RP1-34B20.21 RP11-1023L17.1 RP11-632K20.7 RRM2 RSRP1 RTF1 RTL5 RWDD2B SAMHD1 SAT1 SCPEP1 SERPINI1 SESN3 SIK2 SLC16A1 SLC25A37 SLC25A4 SLC2A1 SLC35A5 SLFN13
SOCS3 SORBS1 SPECC1 SPTAN1 SRSF6 STARD9 STK17A STPG4 SYNE2 TAF12 TARS3 TBC1D20 TCAF1 TCAIM TDRKH TENM1 TESC TEX14 TEX15 THNSL1 THOC2 TIMELESS TMEM131L TRA2A TRIM33
TRIM66 TSPOAP1 TTC14 TTC3 TTLL1 TUFMP1 TUFT1 TXNIP USP25 USP53 UXS1 VAMP1 WASHC4 WDR47 WSB1 XPR1 YBEY ZC2HC1A ZC3H14 ZNF333 ZNF334 ZNF397 ZNF75A ZSWIM6

Down-regulated or lower (250):
VEPH1, MYO3B, AMPD3, GRAP2, SNX20, PLCH1, CHD3, SERPINB1, XBP1, OTOF, RAB27B, LITAF, GAPT, APOL1, CLEC2B, LAIR1, RAP1B, IKZF1, CCND1, CPNE5, FPR3, NNMT, AQP1, EPS8L3, TRAF5,
TYRO3, SPRED3, LPXN, ITGAX, IRF1, CLIC1, GPR161, XAF1, APOL3, GP5, MUC1, GBP1, HCK, IL9R, DGKI, HERC2P4, IL18R1, STAP1, NLRC3, TRAF3IP3, ARHGAP9, SIGLEC12, TIMP3, RASGRP2, IL16,
MYO16, WIPF1, TGM5, KRT79, RP11-153I24.5, BMPER, SPTA1, EPSTI1, P2RX5, MANF, SORBS2, SLA, HPGD, CLECL1, FAR2, PECAM1, HMGA2, PTPN7, ZNF618, F13A1, MAP4K1, ICAM1, IL1B, APOBEC3B, NOSTRIN,
BTN3A3, TFEC, PTGFRN, SUCNR1, CMPK2, ITGAL, ATP2B4, PRICKLE1, MLC1, HSH2D, CD33, LIN28B, STING1, GOLGA8N, ANGPT1, SAMSN1, ETV6, WDFY4, HSPA5, TAP1, CASS4, TNFRSF8, CD84, PCSK9, HSD3B7,
MS4A2, PTPN6, WT1, GIPC3, GCKR, SIGLEC6, CACNA2D3, PHACTR1, SIGLEC9, MTMR2, NCOA7, SLA2, SAXO6, MRPL3, ITGA5, MS4A3, NEXN, CCDC9B, LAMB3, UBASH3A, CSF2RB, ARHGAP22, TMEM229B, MS4A4A, GOLGA8Q,
TNFSF13B, PSTPIP2, VCAN, SLC18A2, DHRS3, MYLK, ITGA4, UBXN10, TM4SF1, AMMECR1, PPP1R16B, PALM2AKAP2, RGS18, GCNT4, RAB44, TANC1, CD93, IGFBP4, KCNQ5, KCNK6, ICOS, TRPV2, AKR1C1, ARHGEF6, APOL6,
NFIB, IL2RA, CD226, ZHX2, SERTM2, CIITA, EMP3, LAT2, CAV1, TRIM22, KLHDC7A, FST, CCR7, C5AR2, MMRN1, GP6, CYB561, APBB1IP, ACSM3, FCGR2A, ADGRG1, SNTB1, STAR, IL33R, PTPA,
FAT3, LCP1, MGLL, FMNL1, CD34, DTWD2, HPSE2, PSMB8, TRIM6, CCDC136, FYB1, ADGRG6, IL1R1, ATP8B4, UBASH3B, C4A, IL2RG, TNFSF10, SIGLEC10, CASP1, RP11-119J18.1, GPR85, VASP, GNLY, FCER1A,
GABRA1, GOLGA8R, HYOU1, CFLAR, EMILIN2, GP1BA, DYNLT5, LST1, WARS1, APOBR, BTN3A2, ABCA1, ST8SIA6, DSC2, LIMK2, LOXL3, KCNE3, LRP8, BST2, SERPINB3, GJA1, GTF3C6, ARHGAP24, PTPN22, PKLR,
CALR, ZNF175, LDLRAD3, ETV4, VEGFA, GALNT14, ZNF692, PTPRB, CD44, CERKL, ABCB11, DHRS9, ZMYND8, MS4A6A, SELP, ZBTB38, MS4A4E, SRC, ERG, LXN, GLDC, IGFBP5, HSP90B1, TMC8, PLEKHO1

Gene set: Increases Efficacy Myeloproliferative Neoplasms GSE91062 2
Study: GSE91062
